Organism: Homo sapiens
Source: CM4AI KOLF21J CRISPRi Gene Perturbation Atlas, Harmonizome

Up-regulated genes (233):
CPA2, CD177, TAS2R1, ATP1A4, GPRASP3, RASSF10, ERICH1, PPARG, LMF1, SH3RF2, CYSRT1, CLIC5, HS3ST4, DUSP22, PVRIG, EN2, HSPB2, TGM7, NBPF8, BTNL9, DAW1, RASD2, AKR1B15, INHBC, SETSIP,
SUMF2, PNMA8B, REN, BMP3, NT5C1B, GUCY1A1, MYL7, ATAD2B, EDN2, SLAMF1, AKR1C2, PLCD4, IGIP, FGF8, GALNT11, ENTHD1, PMP2, PKIA, TP63, PATE1, ADAT3, PRKCH, PRKAB1, HEATR9, SMIM3,
RPL34, RUMY2, LGALS9, PLIN4, MATN1, SLC5A1, IL16, MYH2, ICAM5, ADCY4, KLK14, TRIM72, KLF4, PEAK3, GJB5, MAOA, CRYBA1, KIF20A, FOXM1, FRMPD1, EXOC6, OR9Q1, TRPC5OS, SPINDOC, RGPD1,
CEP295NL, SP100, OR52E4, PON1, REEP1, TNFRSF18, TRAF3IP3, CATSPERH, PCDHGB3, C5AR1, KCNMB3, GYS2, ZC3H12A, SPDYE6, MYL3, BTBD16, RSPH4A, CRABP1, CLEC19A, B3GNT8, NUTM2D, ALDH1L1, SIRT4, VWA7, ZNF471,
KAT7, GNRH1, MYLK2, SLC6A20, FGF22, B9D2, HHLA2, PTGS2, NUB1, ZW10, LRRC74B, EBLN1, ALKAL1, OPTC, ZAR1L, IKZF3, OGFOD1, CASQ2, FMR1NB, ZNF518A, CIMIP5, RRH, HAND1, CAMK1G, SERPINB8,
TMEM179, GAS2L2, STX11, TNFSF13, STAP1, GHRL, TBC1D28, SLC31A2, DPRX, SPMIP8, ABCA4, OC90, BCAN, ADGB, TMEM40, DRC5, MFAP4, CHTF8, JSRP1, NXF3, NFAM1, XKR3, SIX1, PABPC1L2B, APBB1IP,
CAPN9, NIPAL1, SLC22A24, DOP1A, GBA3, LIMS4, CLDN16, ABCC11, SMIM31, H3C14, GPR68, MSRA, TAF10, GPR149, CCN6, GCKR, ITIH6, PSD2, TAFA3, HDX, ZCCHC18, TARBP2, NUDT8, FCGBP, LAMA4,
GUCY2D, TGM1, DAZAP2, PCDHB6, MARCOL, NIPAL4, BRME1, SYTL4, NPIPB12, LBHD1, BNC1, GPATCH8, MTMR11, IFNE, PCDHB9, RASSF6, SLC7A4, ZNF593OS, DDX52, LYZL4, NUS1, KCNJ11, HIC1, PLBD1, LY86,
ARL14EPL, P2RY8, FADS6, HIGD1C, DPF3, STK31, SEC14L6, CFAP184, ABRA, IP6K3, FRG2C, AKAP6, KLHL35, KASH5, GJA9, CCDC38, OR52N1, FAM78A, MYO16, RSPO3, SULT1C4, CAGE1, ACADSB, STRIT1, ASPG,
CIST1, PRR29, VENTX, SPDYE17, VSTM2A, ADRB2, IL12RB2, IGSF9B

Silenced gene: PDHX
